Gene list: LJP009 HT29 24H-PF-3758309-0.12
Species: Homo sapiens
Database: Enrichr library LINCS L1000 Chem Pert
Set type: genes differentially expressed after treatment with a drug or compound
Resource: https://clue.io/

Up-regulated or higher (96):
RGS5, MINDY1, MACF1, FEZ2, C6orf62, EFNA1, NEAT1, ATP6V1D, SDC4, ANXA4, WDTC1, CAV2, PLEKHB2, GRN, ZKSCAN1, TPP1, MXI1, GPX3, AKR1C3, EDN1, ABCG2, ZNF91, H2BC12, CTSA, TXNIP,
RSRP1, H2BC5, MAF, IGFBP7, IFI6, TMPRSS2, CEMIP2, DDX3Y, FZD6, S100A10, SGCE, GSTM3, TRAK1, JAG1, RNF103, ZNF185, GOLM1, AGR2, HSPA1A, EZR, PAWR, DSP, TP53I3, MVP, CLCN3,
RPS4Y1, SERPINB1, EIF1AY, IDS, MIR22HG, HTATIP2, FERMT1, TSPAN1, SPATA20, CCN2, SELENOP, LAMA3, SST, RNF128, SCAND1, ITGA3, DUSP1, H1-2, CDKN1A, HLA-DQA1, DNAJB2, PSCA, H2AC6, PLPP3, TRAPPC6A,
RIOK3, SAT1, FHL1, TGFBR2, FUCA1, IFI27, ISG15, VIM, CCN1, ANKRD10, SMPDL3A, YPEL5, PINK1, ITGA6, WDR45, TCTA, S100P, RAB11A, NDRG1, AHNAK2, GSN

Down-regulated or lower (159):
AK4, ALOX5, ANP32A, ANP32E, APOBEC3B, AQP3, ASPM, AUTS2, BDH1, BIRC5, BUB1, C2CD5, CALR, CCNA2, CCNF, CDC45, CDC6, CDCA3, CDCA8, CDK1, CENPA, CENPF, CENPN, CENPU, CEP55,
CHEK1, CHEK2, CIT, CKS1B, CLC, COL6A1, COPS7A, CSTA, CXCL12, CXCL8, CXCR4, DEPDC1, DLGAP5, DLK1, DNA2, DSCC1, DTL, EFEMP1, EIF4EBP1, EIF5A, EREG, FCER1A, FEN1, FOXM1, FST,
GAL, GGCT, GINS1, GINS2, GPNMB, GTSE1, GZMB, H2AZ1, H2AZ2, H4C3, HMG20B, HMGB2, HNRNPDL, IGHM, IGL, ILF2, JCHAIN, KIF11, KIF15, KIF18B, KIF20A, KIF4A, KPNA2, LBR, LCK,
LIN28A, LMNB1, LMNB2, LSM5, LTF, MAD2L1, MCM10, MCM4, MCM5, MCM6, MTHFD1, MYBL2, NCAPH, NEK2, NIBAN1, NMU, NPM3, NREP, NTS, NUCKS1, NUSAP1, OIP5, PARP2, PBK, PCLAF,
PCNA, PDE4B, PDGFRA, PHGDH, PIMREG, PIP, PLAUR, PLEKHJ1, PLK1, POLE2, PRC1, PRIM1, PRKAR2B, PSAT1, PSRC1, PTMA, RAD51AP1, RAPGEF5, RCC1, RFC3, RFC4, RGS2, RUBCNL, S100A8, SCGB1D2,
SCGB2A2, SEPHS1, SFRP1, SMAD1, SMC4, SPC25, SRD5A1, SRSF3, STAR, STMN1, SUV39H1, TCF4, TCN1, TFPI2, TK1, TMEM45A, TMEM47, TMF1, TMPO, TNC, TNFAIP6, TOP2A, TRMT5, TROAP, TTK,
TYMS, UBE2C, USP13, VOPP1, VTCN1, XIST, YKT6, YWHAE, ZW10
